Organism: Homo sapiens
Source: Harmonizome dataset LINCS L1000 CMAP CRISPR Knockout Consensus Signatures
Set type: gene perturbation
Association: gene-gene associations by differential expression of gene A following perturbation of gene B
Measurement: gene expression by L1000 assay

Increased expression (250):
G0S2, LSM5, CXCL8, TOB1, PELI1, SCGB2A1, PLAAT3, SPINK1, POLR2D, ADIRF, PCDH9, PPARG, HSPA1A, CHAC1, GNAI1, PRKAR2B, PFKFB3, HS2ST1, IL1R1, SLCO3A1, AMIGO2, SLC38A2, LY75, ZNF721, ARHGAP29,
EIF5A, ATP8B1, GSTM3, PITX3, SLC39A8, GCH1, ZNF160, LPAR1, SCG5, ADM, SCGB2A2, PDIA3, GALNT6, ID1, PDGFRA, IGF1R, HAUS2, ERAP1, DKK3, AREG, DEFB1, MGLL, GREM1, ABCA8, AZGP1,
PHF20, GNG11, PLLP, CFD, PLIN1, FBXW12, MMD, FILIP1L, ATP2B1, SCGB1D2, RBM34, ANK3, SNAI2, HSPA5, CRIP1, MKNK2, FBXO2, IL7R, MT1HL1, ANXA1, ADD3, LRRFIP1, F2RL1, VNN1, CASP4,
TSPAN8, TXN, CRABP1, FA2H, ITPRID2, MT1X, ITPR3, SFRP4, LCP1, CDKN1A, CDV3, TMEM63A, SLC35D1, HOXB7, DDX21, THBS2, IGF2BP2, AKAP8, NOTCH2NLA, GOLGA8A, CEMIP, EPB41L4B, LIMS1, CYTH1, PBX3,
IL6ST, PRR11, ADIPOQ, TPBG, CXADR, IKBKE, HELLS, TPPP3, TUBB2B, TCN1, ZNF611, LYN, RPS27L, RIPK2, ZEB1, TSPYL5, MAL, BRD2, GUSBP3, CHRNA3, CLC, SRPX2, ID3, ASPA, PIK3IP1,
JMJD6, ROBO1, SNAP23, CGA, METRN, ATP1B3, MT1H, STK10, PTP4A2, CD55, LHFPL2, MTF2, CRK, TOB2, NBPF10, APOH, TCP1, MFAP3L, PDE10A, DKK1, TFPI2, FABP4, TSPYL1, ESR1, BTF3P11,
TAGLN, CFP, POLR1B, PLS3, SLC31A2, IFRD2, MECOM, TCF7, DIP2A, HSPA2, MAP7, SLC4A4, MT1M, ALPK1, EIF5, GBP2, ZNF281, PLIN2, ACSL5, SWAP70, TPRKB, NOLC1, CES1, LGALS13, ZMYND8,
NID1, CLIC5, DOCK9, GMFG, CNIH4, FABP5, ATP6V1G1, CIDEC, ZBTB20, NSG1, RABGGTB, TMED5, CACNA2D2, ATP5F1E, RBMS1, ERBIN, CASP2, HOXD1, BST2, MCAM, HSPB8, CXCL14, IFI6, CDC42SE1, UCP2,
NSA2, ARID4A, FAM13B, ATP10B, SLC20A1, S100A11, MT1F, ATP1A2, INSR, OPHN1, ZNF652, ACACB, TWIST1, COL10A1, CDR2L, NRIP3, CHD1, RAP1B, ADAM17, YWHAB, SLC12A2, PCSK5, TXLNA, C3orf52, HNRNPK,
TMBIM1, KCNAB1, DACT1, HSD17B1, SFPQ, GBE1, ACKR3, COX5A, GPX2, IRX5, DCHS1, F3, HMOX1, ACAT2, ATF3, HOXB6, MT2A, GDF15, CCNA2, FGFR1, SEC61G, PSMD11, RUNX1, CLUHP3, ALB

Decreased expression (250):
GAPDH, VCAM1, HMGCS1, FIS1, COPS7A, XPO7, ATP6V1D, CXCL13, GSTA4, FABP7, C1QA, DEPP1, TGM2, COG7, ENO2, CAPG, C1QB, TCTA, PUF60, A2M, CAPNS1, FXYD6, ZNF274, RPS5, GRIA2,
MYBPC1, NKG7, SLC25A11, CHKB, SETBP1, KRT6A, HACD1, PRMT1, RRAGA, GPNMB, TIMP3, SELENOP, MSMB, IFITM1, PDHX, LTF, EIF2AK2, ENPP2, FUCA1, ACACA, CCL5, GCLC, SFTPB, CXCL10, LDB2,
FAM3C, RAB38, XCL1, PSMD10, SPARCL1, S100A8, SIAH2, ZDHHC6, LSP1, UBL3, TTN, CYP1B1, MUC5B, ODC1, TMEM176B, GALNT14, PFN2, C3, TMEM147, CASC3, GPR18, TLK2, ELP5, TNS1, TSPAN7,
GPI, FOXG1, DENND2B, MS4A6A, TSPAN4, PRPS1, KIF1B, PEA15, TBC1D31, IFI44L, ADAMDEC1, SERPINB6, SIRT3, GZMH, MED22, GZMK, PLAGL1, ALOX5AP, SEPTIN9, BBOX1, UQCR10, ADCY2, KLHDC3, CXCL9, CHGB,
USP18, COG5, GZMA, CXCL11, IL2RB, PIP4K2B, MLF2, GLRX5, SPATS2L, CORO1A, SLC6A8, LPCAT1, ATP5MF, PKM, CLCN3, HPCAL1, DSP, GGA1, IMPA2, MYO1D, ITGB2, ARPP19, PRF1, QPCT, VPS45,
SMCO4, KLRK1, PSMD8, SPINK5, SLC9D1, LGALS2, AQP1, KCNK3, TNNT1, CAMK2N1, PDAP1, ACTA1, CCR2, IFITM3, LRIG1, SETMAR, G6PD, ZBED2, AGPAT1, AKT1, EFNB2, CLCA2, NFATC3, ZNF571, ORC5,
MB, GPD1L, EMX2, SDHAF3, TMEM187, SPINT2, MYH3, HHEX, CSTA, LAT2, DMPK, CRNKL1, IDO1, PHB2, XYLT1, YWHAH, FGFR3, AP2M1, NT5DC2, SNRPB, GSAP, HPGD, SOX11, TOX3, MBOAT7,
SUMO3, CRTAM, ACP3, ATP2A1, ATP6V1B2, SRC, CD151, TMEM267, IRF6, PLPP3, GSTT1, PCGF2, ATF7IP, KCNN2, NAB1, HLA-DQA1, SUB1, FOSL2, RPL29, SLC37A4, MS4A4A, ZNF518A, ALDH1A2, FPGS, MAPK1,
KCTD3, SCEL, SF3B3, TTC3, BPGM, AKR1C3, PSMD3, IFITM2, SPRR1B, GPX1, CLEC4A, KLHL41, PDGFD, IFIT1, RAPSN, TADA3, SLC2A4RG, TRRAP, PTOV1, DNAJC9, TARP, GARS1, KAT8, MEPCE, SLC47A1,
TRIB2, PACSIN2, SERPINI1, SKP2, NCAM1, IFNG, CDK14, CLEC10A, DRC9, SRD5A1, HPGDS, GSN, CALHM2, PEX11B, ZNF146, RERE, WDR7, LRBA, SAE1, SLC15A2, PGD, AKR7A2, DKK2, CD177, SORBS2

Set: PTPRM
protein tyrosine phosphatase, receptor type, M. The protein encoded by this gene is a member of the protein tyrosine phosphatase (PTP) family. PTPs are known to be signaling molecules that regulate a variety of cellular processes including cell growth, differentiation, mitotic cycle, and oncogenic transformation. This PTP possesses an extracellular region, a single transmembrane region, and two tandem catalytic domains, and thus represents a receptor-type PTP. The extracellular region contains a meprin-A5 antigen-PTP mu (MAM) domain, an Ig-like domain and four fibronectin type III-like repeats. This PTP has been shown to mediate cell-cell aggregation through the interaction with another molecule of this PTP on an adjacent cell. This PTP can interact with scaffolding protein RACK1/GNB2L1, which may be necessary for the downstream signaling in response to cell-cell adhesion. Alternative splicing results in multiple transcripts encoding distinct isoforms. [provided by RefSeq, Jul 2008] (NCBI Entrez Gene Database, 5797)
Link: https://ncbi.nlm.nih.gov/gene/5797
